promazine-3752
Homo sapiens, Harmonizome dataset CMAP Signatures of Differentially Expressed Genes for Small Molecules

Set type: small molecule perturbation
Association: gene-small molecule associations by differential expression of gene following small molecule perturbation
Measurement: gene expression by microarray

Increased expression (98):
APOBEC2 PLK3 BBC3 PCDH9 PER2 PDLIM5 STUM GADD45GIP1 TGFB2 ATN1 YBX2 NUMA1 SP1 DNAJB12 BLTP1 PLCL2 LOC284244 SCN1B FOSL2 WDR33 MASP1 SYNGR3 UTP14A BLZF1 FHIT
EFNA3 MAPRE3 KLHL25 MXD4 DNAJC16 TMOD1 SLCO5A1 TNFRSF13B TFR2 INHBE CCNG2 SLCO1C1 CLDN1 CA5B ANKH CDK13 MYB IFFO1 PIGR CFAP70 HERC4 RAPGEF2 LPCAT4 FGF18 MEF2D
DLG4 KAT8 CCL22 CRISP1 PF4 OPN1SW SLCO2B1 C11orf16 GRK2 GPATCH4 SWAP70 GAL3ST4 ICOS WSB1 TSGA10 RND1 PLA2G2A C2 RNGTT ADAM12 SULT4A1 HERPUD1 PTGS2 NCALD CCDC121
MCTP1 TP63 PAWR ANGPT1 PLK4 CPSF1 IFT27 OSGIN2 CPEB3 PDE3B DEPP1 NRL FEZ1 ADAM8 UBXN1 ABCG1 NEAT1 RASGRF1 VDR MME TESK1 BCAP29 ITPK1

Decreased expression (99):
- KDM4D (lysine demethylase 4D)
- COX6A2 (cytochrome c oxidase subunit 6A2)
- SLC2A9 (solute carrier family 2 member 9)
- KRI1 (KRI1 homolog)
- TMEM242 (transmembrane protein 242)
- C22orf46P (chromosome 22 open reading frame 46, pseudogene)
- DTX2 (deltex E3 ubiquitin ligase 2)
- DHX38 (DEAH-box helicase 38)
- GTPBP2 (GTP binding protein 2)
- CBLIF (cobalamin binding intrinsic factor)
- OR2F1 (olfactory receptor family 2 subfamily F member 1)
- CDH7 (cadherin 7)
- FAM120C (family with sequence similarity 120 member C)
- SAYSD1 (SAYSVFN motif domain containing 1)
- CUL9 (cullin 9)
- PAN2 (poly(A) specific ribonuclease subunit PAN2)
- RPH3AL (rabphilin 3A like (without C2 domains))
- SIRAL2 (SIR2 antiphage like 2)
- GPR19 (G protein-coupled receptor 19)
- H3C8 (H3 clustered histone 8)
- BTF3P12 (basic transcription factor 3 pseudogene 12)
- FGF23 (fibroblast growth factor 23)
- TSPAN32 (tetraspanin 32)
- PPP1R3C (protein phosphatase 1 regulatory subunit 3C)
- CYP39A1 (cytochrome P450 family 39 subfamily A member 1)
- FGF1 (fibroblast growth factor 1)
- TRPV1 (transient receptor potential cation channel subfamily V member 1)
- ZW10 (zw10 kinetochore protein)
- MRM3 (mitochondrial rRNA methyltransferase 3)
- ALDH3A1 (aldehyde dehydrogenase 3 family member A1)
- CIDEC (cell death inducing DFFA like effector c)
- UBQLN4 (ubiquilin 4)
- SCARA3 (scavenger receptor class A member 3)
- ARRB2 (arrestin beta 2)
- STX1A (syntaxin 1A)
- HSD17B8 (hydroxysteroid 17-beta dehydrogenase 8)
- EXD3 (exonuclease 3'-5' domain containing 3)
- NGF (nerve growth factor)
- TMC5 (transmembrane channel like 5)
- PRSS53 (serine protease 53)
- NPFFR1 (neuropeptide FF receptor 1)
- ZNF205 (zinc finger protein 205)
- BMP4 (bone morphogenetic protein 4)
- H2AC4 (H2A clustered histone 4)
- THNSL1 (threonine synthase like 1)
- SLC46A3 (solute carrier family 46 member 3)
- ADAT1 (adenosine deaminase tRNA specific 1)
- DDX54 (DEAD-box helicase 54)
- RECQL4 (RecQ like helicase 4)
- TSC22D4 (TSC22 domain family member 4)
- NTSR1 (neurotensin receptor 1)
- HSPA1L (heat shock protein family A (Hsp70) member 1 like)
- EEF2KMT (eukaryotic elongation factor 2 lysine methyltransferase)
- TPCN1 (two pore segment channel 1)
- SLC9A8 (solute carrier family 9 member A8)
- CDK20 (cyclin dependent kinase 20)
- CCDC106 (coiled-coil domain containing 106)
- CFAP69 (cilia and flagella associated protein 69)
- H2BC14 (H2B clustered histone 14)
- CYBRD1 (cytochrome b reductase 1)
- GLDC (glycine decarboxylase)
- DOCK1 (dedicator of cytokinesis 1)
- FGL1 (fibrinogen like 1)
- ZNF140 (zinc finger protein 140)
- ZNF862 (zinc finger protein 862)
- R3HCC1L (R3H domain and coiled-coil containing 1 like)
- LIG3 (DNA ligase 3)
- C5 (complement C5)
- USP20 (ubiquitin specific peptidase 20)
- NAT10 (N-acetyltransferase 10)
- ZNF767P (zinc finger family member 767, pseudogene)
- TIGD6 (tigger transposable element derived 6)
- TAF4B (TATA-box binding protein associated factor 4b)
- DDX42 (DEAD-box helicase 42)
- SCAMP5 (secretory carrier membrane protein 5)
- B3GNT3 (UDP-GlcNAc:betaGal beta-1,3-N-acetylglucosaminyltransferase 3)
- MXRA8 (matrix remodeling associated 8)
- TNS2 (tensin 2)
- H4C5 (H4 clustered histone 5)
- FCGRT (Fc gamma receptor and transporter)
- PGP (phosphoglycolate phosphatase)
- TARS2 (threonyl-tRNA synthetase 2, mitochondrial)
- PHC1 (polyhomeotic homolog 1)
- CORO2B (coronin 2B)
- CA9 (carbonic anhydrase 9)
- ITGA10 (integrin subunit alpha 10)
- FBXL15 (F-box and leucine rich repeat protein 15)
- PRKCE (protein kinase C epsilon)
- QPCTL (glutaminyl-peptide cyclotransferase like)
- FBXO31 (F-box protein 31)
- ZNF480 (zinc finger protein 480)
- TAF15 (TATA-box binding protein associated factor 15)
- STAG3L1 (STAG3 cohesin complex component like 1 (pseudogene))
- ABCA3 (ATP binding cassette subfamily A member 3)
- MGC12488
- CTC1 (CST telomere replication complex component 1)
- RNF19A (ring finger protein 19A, RBR E3 ubiquitin protein ligase)
- ODF2 (outer dense fiber of sperm tails 2)
- IRF2BP1 (interferon regulatory factor 2 binding protein 1)
